# CD320

Organism: Homo sapiens
Source: Harmonizome dataset CM4AI KOLF21J CRISPRi Gene Perturbation Atlas
Set type: gene perturbation
Association: gene-gene perturbation associations by differential expression of gene A following perturbation of gene B
Measurement: gene expression by RNA-seq

CD320 molecule. This gene encodes the transcobalamin receptor that is expressed at the cell surface. It mediates the cellular uptake of transcobalamin bound cobalamin (vitamin B12), and is involved in B-cell proliferation and immunoglobulin secretion. Mutations in this gene are associated with methylmalonic aciduria. Alternatively spliced transcript variants encoding different isoforms have been found for this gene.[provided by RefSeq, Jan 2011] (NCBI Entrez Gene Database, 51293)

Increased expression (261):
RNF112 HEATR9 H1-6 STYXL2 CAPS ARHGAP20 TMIGD3 RHCG CLEC12A MS4A15 PCDHGB4 CIITA BMP2 APOH CMPK2 ALOX15 KCNS1 GPR12 PFKFB1 RHEX GPRC6A ERAS NTN5 P2RX3 GPA33
VWA5B2 CNTNAP4 PDIA2 ASB15 SLC35G5 OR51A7 PCDHB1 TSGA13 FAM180A BSND DUXB PON1 PDE7B MRC1 CRYAA EPHB3 FGF6 CD180 FAM81B GHRH PASD1 MS4A12 SIGLEC9 ATOH1 PAX9
FOLR3 RSPO3 FAM221B THRSP CXCL2 MAGED4 RIMBP3C SLC2A2 PGM5 SPMIP9 GK3 DEFB108B GBP2 MCHR1 MGAT4D HTRA4 DYNLT4 OTOR C1QTNF9B TREX2 PLAAT2 TBXT REELD1 CIMIP3 FAM246C
LOC124903233 SRARP SMIM45 GARIN6 ITPRID1 DUSP29 SPATA46 GATA6 PRG4 TMCO2 IRF4 MAGEB1 PRB2 OR2A1 ISM2 LBHD1 RAET1E NRN1 CD274 SCRT2 DMBX1 GDF6 LRRC73 GPR132 PABPC1L2A
SAMD15 CELA2A PIWIL1 LSP1 SLC45A2 IL6 SOX1 ANXA1 SLC6A13 MUC13 BMX ERVV-2 LOC102723971 DYTN KCNA1 DES TEKT4 OTP CASQ2 KCNC2 TEX19 PLA2G4D ANKS4B ZCCHC12 ALAS2
APOF KLHL6 HUS1B CYS1 TRIM50 SERPINB10 SYNE3 PGR HSD17B13 RGS8 CA5A POU2AF1 SOWAHA P2RY13 NACA2 OTOP3 TYR PCDHA13 PADI1 AMER3 GFRAL ROM1 LRRC25 VTCN1 CRYGB
PATL2 FCRLB NAT16 TUBAL3 LRRC31 TMPRSS13 ADRA1B GREM1 DDX4 PAGE2B TG GAS2L2 SIDT1 TRIM29 EPHA3 PHACTR3 SAMD7 MEPE NUTM2A NIPSNAP3B TNS2 ATRX PCNT RTN4R TPRG1L
SCG3 MPC2 PFKFB3 CMPK1 SNX3 SMIM10 KIAA2012 SNX33 PAX5 MEDAG SSBP1 CCDC28B DPP7 CHRNB4 SLC15A5 ZC3H11C CHAD KIDINS220 MOB4 PLAC1 RPL18 GTF2F2 THOC2 CYP2U1 ASNSD1
RUNX2 C1orf35 AHR TNFRSF12A NACAD SNPH COPS7B ANKRD35 C11orf86 LRRC55 CD79B ZNF526 ANGPT1 RAB23 CASQ1 EDN1 MEIKIN ARHGAP22 ZBTB5 COQ10B SYCE2 KPNA7 SLC28A2 CRHR1 WDR77
ING1 MED11 OARD1 CYREN DDX11 DEPDC4 RALGPS2 TCERG1 AURKA RASA2 ETV6 GTF3C1 EIF5A2 DNER YTHDF2 TRIB3 GNAO1 LAMTOR2 IMP3 RAMAC MAN1B1 FAM149A NUDT12 PRUNE2 LRSAM1
C6orf141 DCC BEND6 FBXL3 CDK9 SLC25A19 GMDS PCBD1 TRIM32 FIBCD1 RBM20

Decreased expression (105):
FBXO24, CD38, GPR34, CD200R1L, FOSB, IER5L, SPMAP2L, FAM186A, DAND5, MPPED1, WNT9B, REC114, PSMA8, GPRC5A, GNAT2, C19orf67, MFAP4, OPRL1, WNT3A, MYO1B, GAPDHS, OR6B1, TNFAIP6, AGXT2, KCNA7,
ANKRD42-DT, HAO2, AMN, WDR64, CTXN2, MYH3, PDC, SLC47A2, SLC22A8, PRDM6, PF4V1, FIBIN, DPRX, MFSD2B, PLXNA2, FRAS1, KDM6A, ABTB2, MMP19, TNN, ZNF546, BTNL9, ZYG11A, OLA1, INO80C,
SMPD2, NPIPB2, COL9A3, KCNAB2, MON1A, SERGEF, RECQL5, CD70, CPSF6, TTC17, SMCHD1, PRTFDC1, SFT2D2, LIME1, GPR78, ARHGAP17, ALG6, CHN2, ASH2L, SLC41A2, SRRT, SCAMP3, ABCC5, C11orf87, UBE2QL1,
ARRDC2, ZC3H7A, ZNF789, PPP1R1A, ZBTB33, HSPA1L, MTR, UBXN11, SPARCL1, KIAA1549L, IL3RA, WRNIP1, GRAMD1C, DHRSX, AMFR, S100A6, RASGRF2, SFXN2, MSH5, COPG1, TOGARAM1, TMSB15A, CYB5R1, DYRK4, PIK3R4,
IL13RA1, KCNQ2, RIPK1, DOC2A, RAB31
